LJP005 MCF10A 3H-dasatinib-10
Homo sapiens, Enrichr library LINCS L1000 Chem Pert

Set type: genes differentially expressed after treatment with a drug or compound
Resource: https://clue.io/

Up-regulated or higher (45):
- AGR2 (anterior gradient 2, protein disulphide isomerase family member)
- ALDH1A1 (aldehyde dehydrogenase 1 family member A1)
- APOBEC3B (apolipoprotein B mRNA editing enzyme catalytic subunit 3B)
- ATF3 (activating transcription factor 3)
- ATP10D (ATPase phospholipid transporting 10D (putative))
- BTG1 (BTG anti-proliferation factor 1)
- CA12 (carbonic anhydrase 12)
- CLCA1 (chloride channel accessory 1)
- CXCL12 (C-X-C motif chemokine ligand 12)
- DNASE1L3 (deoxyribonuclease 1L3)
- DUSP1 (dual specificity phosphatase 1)
- DUSP22 (dual specificity phosphatase 22)
- FAM13A (family with sequence similarity 13 member A)
- FCGBP (Fc gamma binding protein)
- FGL2 (fibrinogen like 2)
- GSTM3 (glutathione S-transferase mu 3)
- H2AZ2 (H2A.Z variant histone 2)
- HLA-DPB1 (major histocompatibility complex, class II, DP beta 1)
- IGFBP5 (insulin like growth factor binding protein 5)
- ISYNA1 (inositol-3-phosphate synthase 1)
- LONP2 (lon peptidase 2, peroxisomal)
- MFAP4 (microfibril associated protein 4)
- MUC2 (mucin 2, oligomeric mucus/gel-forming)
- NFIL3 (nuclear factor, interleukin 3 regulated)
- NTS (neurotensin)
- NUPR1 (nuclear protein 1, transcriptional regulator)
- PAK6 (p21 (RAC1) activated kinase 6)
- PDCD4 (programmed cell death 4)
- PHGDH (phosphoglycerate dehydrogenase)
- PIK3C2B (phosphatidylinositol-4-phosphate 3-kinase catalytic subunit type 2 beta)
- PLAAT4 (phospholipase A and acyltransferase 4)
- PROM1 (prominin 1)
- PRSS21 (serine protease 21)
- PSIP1 (PC4 and SRSF1 interacting protein 1)
- RGS2 (regulator of G protein signaling 2)
- SCNN1A (sodium channel epithelial 1 subunit alpha)
- SELENBP1 (selenium binding protein 1)
- SPINK4 (serine peptidase inhibitor Kazal type 4)
- SYNE2 (spectrin repeat containing nuclear envelope protein 2)
- TBX2 (T-box transcription factor 2)
- TLE1 (TLE family member 1, transcriptional corepressor)
- TMT1A (thiol methyltransferase 1A)
- TNFSF10 (TNF superfamily member 10)
- TSC22D3 (TSC22 domain family member 3)
- VAV3 (vav guanine nucleotide exchange factor 3)

Down-regulated or lower (73):
- SPRY4 (sprouty RTK signaling antagonist 4)
- G0S2 (G0/G1 switch 2)
- EGR2 (early growth response 2)
- BAG3 (BAG cochaperone 3)
- IER3 (immediate early response 3)
- LDLR (low density lipoprotein receptor)
- ADRB2 (adrenoceptor beta 2)
- ODC1 (ornithine decarboxylase 1)
- MID1IP1 (MID1 interacting protein 1)
- TACSTD2 (tumor associated calcium signal transducer 2)
- DUSP7 (dual specificity phosphatase 7)
- SOX9 (SRY-box transcription factor 9)
- DUSP5 (dual specificity phosphatase 5)
- ACTN1 (actinin alpha 1)
- DUSP4 (dual specificity phosphatase 4)
- LAMB3 (laminin subunit beta 3)
- MYBPC1 (myosin binding protein C1)
- CDC42EP3 (CDC42 effector protein 3)
- CST1 (cystatin SN)
- PDGFA (platelet derived growth factor subunit A)
- CSTA (cystatin A)
- NEFH (neurofilament heavy chain)
- DKK1 (dickkopf Wnt signaling pathway inhibitor 1)
- MAFF (MAF bZIP transcription factor F)
- JMJD6 (jumonji domain containing 6, arginine demethylase and lysine hydroxylase)
- BMP2 (bone morphogenetic protein 2)
- CCN2 (cellular communication network factor 2)
- SERPINE1 (serpin family E member 1)
- TM4SF1 (transmembrane 4 L six family member 1)
- SMAD3 (SMAD family member 3)
- CCND1 (cyclin D1)
- FAS (Fas cell surface death receptor)
- DHRS2 (dehydrogenase/reductase 2)
- MYC (MYC proto-oncogene, bHLH transcription factor)
- ALDH1A3 (aldehyde dehydrogenase 1 family member A3)
- CDC25A (cell division cycle 25A)
- SMURF2 (SMAD specific E3 ubiquitin protein ligase 2)
- EREG (epiregulin)
- ENC1 (ectodermal-neural cortex 1)
- AMD1 (adenosylmethionine decarboxylase 1)
- SDC4 (syndecan 4)
- PHLDA2 (pleckstrin homology like domain family A member 2)
- NPY (neuropeptide Y)
- PHLDA1 (pleckstrin homology like domain family A member 1)
- LGALS1 (galectin 1)
- FHL2 (four and a half LIM domains 2)
- STEAP1 (STEAP family member 1)
- FOSL1 (FOS like 1, AP-1 transcription factor subunit)
- FJX1 (four-jointed box kinase 1)
- NAV3 (neuron navigator 3)
- NT5E (5'-nucleotidase ecto)
- EMP1 (epithelial membrane protein 1)
- CCN1 (cellular communication network factor 1)
- IL1RN (interleukin 1 receptor antagonist)
- F5 (coagulation factor V)
- GJA1 (gap junction protein alpha 1)
- TNFRSF12A (TNF receptor superfamily member 12A)
- ARHGEF2 (Rho/Rac guanine nucleotide exchange factor 2)
- FN1 (fibronectin 1)
- RBP4 (retinol binding protein 4)
- TNNT1 (troponin T1, slow skeletal type)
- LAMC2 (laminin subunit gamma 2)
- EGR1 (early growth response 1)
- SFN (stratifin)
- NET1 (neuroepithelial cell transforming 1)
- DUSP6 (dual specificity phosphatase 6)
- SERPINB2 (serpin family B member 2)
- CHI3L1 (chitinase 3 like 1)
- EGR3 (early growth response 3)
- FASN (fatty acid synthase)
- ITGA6 (integrin subunit alpha 6)
- HBEGF (heparin binding EGF like growth factor)
- LTF (lactotransferrin)
